Organism: Homo sapiens
Source: Enrichr library LINCS L1000 Chem Pert
Set type: genes differentially expressed after treatment with a drug or compound
Resource: https://clue.io/

Up-regulated or higher (92):
- AAK1 (AP2 associated kinase 1)
- ADCY3 (adenylate cyclase 3)
- ADRA1D (adrenoceptor alpha 1D)
- AGO2 (argonaute RISC catalytic component 2)
- AGPAT1 (1-acylglycerol-3-phosphate O-acyltransferase 1)
- AGRN (agrin)
- AHCYL2 (adenosylhomocysteinase like 2)
- AKAP13 (A-kinase anchoring protein 13)
- ALOX5AP (arachidonate 5-lipoxygenase activating protein)
- ARGLU1 (arginine and glutamate rich 1)
- ARHGAP6 (Rho GTPase activating protein 6)
- ARHGEF18 (Rho/Rac guanine nucleotide exchange factor 18)
- ARID1A (AT-rich interaction domain 1A)
- ATF7IP (activating transcription factor 7 interacting protein)
- ATP6V0E1 (ATPase H+ transporting V0 subunit e1)
- BBS10 (Bardet-Biedl syndrome 10)
- BTN3A2 (butyrophilin subfamily 3 member A2)
- CAMSAP2 (calmodulin regulated spectrin associated protein family member 2)
- CAPN1 (calpain 1)
- CAPN10 (calpain 10)
- CASP6 (caspase 6)
- CCDC91 (coiled-coil domain containing 91)
- CCNC (cyclin C)
- CHML (CHM like Rab escort protein)
- CNOT8 (CCR4-NOT transcription complex subunit 8)
- COPS7B (COP9 signalosome subunit 7B)
- COPS8 (COP9 signalosome subunit 8)
- CST8 (cystatin 8)
- CTSB (cathepsin B)
- CYP1A2 (cytochrome P450 family 1 subfamily A member 2)
- CYP2R1 (cytochrome P450 family 2 subfamily R member 1)
- DHRS2 (dehydrogenase/reductase 2)
- DLEC1 (DLEC1 cilia and flagella associated protein)
- DNAJC24 (DnaJ heat shock protein family (Hsp40) member C24)
- DNTTIP2 (deoxynucleotidyltransferase terminal interacting protein 2)
- DTL (denticleless E3 ubiquitin protein ligase adapter)
- EBNA1BP2 (EBNA1 binding protein 2)
- EIF4B (eukaryotic translation initiation factor 4B)
- EPB41L3 (erythrocyte membrane protein band 4.1 like 3)
- ERG28 (ergosterol biosynthesis 28 homolog)
- ESR1 (estrogen receptor 1)
- EZR (ezrin)
- FAM53C (family with sequence similarity 53 member C)
- GABBR2 (gamma-aminobutyric acid type B receptor subunit 2)
- GAD2 (glutamate decarboxylase 2)
- GCAT (glycine C-acetyltransferase)
- GEMIN4 (gem nuclear organelle associated protein 4)
- GREM2 (gremlin 2, DAN family BMP antagonist)
- GTF2H2B (general transcription factor IIH subunit 2B (pseudogene))
- HIGD1A (HIG1 hypoxia inducible domain family member 1A)
- HOXA6 (homeobox A6)
- HPCAL4 (hippocalcin like 4)
- ICAM3 (intercellular adhesion molecule 3)
- ID4 (inhibitor of DNA binding 4)
- IFNGR1 (interferon gamma receptor 1)
- IFRD1 (interferon related developmental regulator 1)
- IL17RC (interleukin 17 receptor C)
- IL22RA1 (interleukin 22 receptor subunit alpha 1)
- INPP5D (inositol polyphosphate-5-phosphatase D)
- IRS4 (insulin receptor substrate 4)
- ITGB5 (integrin subunit beta 5)
- ITGB6 (integrin subunit beta 6)
- KCNC3 (potassium voltage-gated channel subfamily C member 3)
- KIAA0753 (KIAA0753)
- LDB1 (LIM domain binding 1)
- MFSD1 (major facilitator superfamily domain containing 1)
- MINDY3 (MINDY lysine 48 deubiquitinase 3)
- NAV2 (neuron navigator 2)
- NPHP4 (nephrocystin 4)
- NRSN2 (neurensin 2)
- NRTN (neurturin)
- NTRK2 (neurotrophic receptor tyrosine kinase 2)
- NUCB2 (nucleobindin 2)
- PAK4 (p21 (RAC1) activated kinase 4)
- PEX5L (peroxisomal biogenesis factor 5 like)
- PKP3 (plakophilin 3)
- PPFIBP1 (PPFIB scaffold protein 1)
- PPFIBP2 (PPFIB scaffold protein 2)
- PPIA (peptidylprolyl isomerase A)
- PRDX3 (peroxiredoxin 3)
- RASGRF1 (Ras protein specific guanine nucleotide releasing factor 1)
- RIT1 (Ras like without CAAX 1)
- SKP1 (S-phase kinase associated protein 1)
- SMC1A (structural maintenance of chromosomes 1A)
- STK10 (serine/threonine kinase 10)
- SUGCT (succinyl-CoA:glutarate-CoA transferase)
- SYK (spleen associated tyrosine kinase)
- TNFRSF21 (TNF receptor superfamily member 21)
- TRAP1 (TNF receptor associated protein 1)
- UBL4A (ubiquitin like 4A)
- ZNF821 (zinc finger protein 821)
- ZWILCH (zwilch kinetochore protein)

Down-regulated or lower (91):
AAGAB ABCD3 ADCY2 ADH5 AKT1 AMZ2 ANXA11 AP3D1 APC2 APOOL ASMTL ATP8B2 BOP1 C14orf93 CALM1 CAT CCL18 CDKL3 CDKN2D CLEC4M CMAS COLGALT2 CORO1A CRB1 DBP
DFFB DHRS2 DNAJB1 DRAM1 DSP EDRF1 ELAVL4 EPAS1 EPN2 EPS8L2 ERAL1 EXOC2 EZH1 FAM149B1 FAM86B1 FDFT1 FLJ42627 GADD45B GATA3 GHR GRN HAUS7 HNRNPL HPCAL1 HTR3A
IGHM JMJD7 KAT7 KBTBD11 KIR2DS5 LINC01565 MAPKAPK5 MAPKAPK5-AS1 NALF2 NKAPD1 NR2F6 NR3C1 NTRK2 PIK3C2B PNLIPRP2 PRPF18 PRY PTK2B RNMT RPS6KA1 RRP8 SHC1 SLC75A1 SMC4 SMYD3
SNCA SSBP2 STIMATE TCP11L1 THAP11 TP53BP2 ZNF783 ZNF787 ZNF79 ZNHIT2 ZNHIT3 ZNHIT6 ZSCAN12 ZSCAN16 ZYX ZZEF1

Gene set: CPC014 ASC 24H-BRD-K68174511-10.0
